Procainamide (hydrochloride)_HEC-1-A
Homo sapiens, Harmonizome dataset Tahoe Therapeutics Tahoe 100M Perturbation Atlas

Procainamide (hydrochloride) perturbation in HEC-1-A cell line (Tahoe Therapeutics)

Set type: drug perturbation
Association: gene-drug perturbation associations by differential expression of gene following drug perturbation
Measurement: gene expression by RNA-seq

Increased expression (100):
- DCBLD2 (discoidin, CUB and LCCL domain containing 2)
- RPS8 (ribosomal protein S8)
- RPS12 (ribosomal protein S12)
- TPT1 (tumor protein, translationally-controlled 1)
- HNRNPU (heterogeneous nuclear ribonucleoprotein U)
- HSP90AB1 (heat shock protein 90 alpha family class B member 1)
- RPL23 (ribosomal protein L23)
- ALCAM (activated leukocyte cell adhesion molecule)
- GOLGA4 (golgin A4)
- RPS2 (ribosomal protein S2)
- RPL12 (ribosomal protein L12)
- RPS6 (ribosomal protein S6)
- RPS3 (ribosomal protein S3)
- RPL26 (ribosomal protein L26)
- RACK1 (receptor for activated C kinase 1)
- YWHAE (tyrosine 3-monooxygenase/tryptophan 5-monooxygenase activation protein epsilon)
- SET (SET nuclear proto-oncogene)
- ANP32B (acidic nuclear phosphoprotein 32 family member B)
- RHEX (regulator of hemoglobinization and erythroid cell expansion)
- NAP1L1 (nucleosome assembly protein 1 like 1)
- SBF2 (SET binding factor 2)
- BCAR3 (BCAR3 adaptor protein, NSP family member)
- RPL21 (ribosomal protein L21)
- AFDN (afadin, adherens junction formation factor)
- WAC (WW domain containing adaptor with coiled-coil)
- BRWD1 (bromodomain and WD repeat domain containing 1)
- NPM1 (nucleophosmin 1)
- UBE2D2 (ubiquitin conjugating enzyme E2 D2)
- SQSTM1 (sequestosome 1)
- RPS25 (ribosomal protein S25)
- RPL7A (ribosomal protein L7a)
- VMP1 (vacuole membrane protein 1)
- ANKRD10 (ankyrin repeat domain 10)
- CALM2 (calmodulin 2)
- PTMA (prothymosin alpha)
- B2M (beta-2-microglobulin)
- SLMAP (sarcolemma associated protein)
- NCOR1 (nuclear receptor corepressor 1)
- KLF6 (KLF transcription factor 6)
- RPL37A (ribosomal protein L37a)
- RPS7 (ribosomal protein S7)
- PTBP2 (polypyrimidine tract binding protein 2)
- H1-4 (H1.4 linker histone, cluster member)
- AP2B1 (adaptor related protein complex 2 subunit beta 1)
- KTN1 (kinectin 1)
- PRRC2C (proline rich coiled-coil 2C)
- RNF145 (ring finger protein 145)
- KIF5B (kinesin family member 5B)
- NCKAP1 (NCK associated protein 1)
- RPL11 (ribosomal protein L11)
- SETD2 (SET domain containing 2, histone lysine methyltransferase)
- RPL35 (ribosomal protein L35)
- NUCKS1 (nuclear casein kinase and cyclin dependent kinase substrate 1)
- BNIP3 (BCL2 interacting protein 3)
- RPL18 (ribosomal protein L18)
- ARL6IP1 (ARL6 interacting reticulophagy regulator 1)
- EIF3A (eukaryotic translation initiation factor 3 subunit A)
- ZNF292 (zinc finger protein 292)
- RLF (RLF zinc finger)
- PNN (pinin, desmosome associated protein)
- ARHGAP29 (Rho GTPase activating protein 29)
- RPL32 (ribosomal protein L32)
- S100A9 (S100 calcium binding protein A9)
- MED13L (mediator complex subunit 13L)
- RPS29 (ribosomal protein S29)
- NR1D2 (nuclear receptor subfamily 1 group D member 2)
- MATR3 (matrin 3)
- SYNCRIP (synaptotagmin binding cytoplasmic RNA interacting protein)
- RPLP2 (ribosomal protein lateral stalk subunit P2)
- PAN3 (poly(A) specific ribonuclease subunit PAN3)
- RPS27A (ribosomal protein S27a)
- RPS23 (ribosomal protein S23)
- NEK7 (NIMA related kinase 7)
- WDR43 (WD repeat domain 43)
- TMA7 (translation machinery associated 7 homolog)
- RPS16 (ribosomal protein S16)
- PUM2 (pumilio RNA binding family member 2)
- SRSF11 (serine and arginine rich splicing factor 11)
- SETD5 (SET domain containing 5)
- RSL1D1 (ribosomal L1 domain containing 1)
- RPS27 (ribosomal protein S27)
- PHF3 (PHD finger protein 3)
- NPEPPS (aminopeptidase puromycin sensitive)
- RPL19 (ribosomal protein L19)
- BHLHE40 (basic helix-loop-helix family member e40)
- RPL23A (ribosomal protein L23a)
- RPS17 (ribosomal protein S17)
- DDIT4 (DNA damage inducible transcript 4)
- LDHB (lactate dehydrogenase B)
- SON (SON DNA and RNA binding protein)
- NIPBL (NIPBL cohesin loading factor)
- TOP2A (DNA topoisomerase II alpha)
- ANKRD12 (ankyrin repeat domain 12)
- XPO1 (exportin 1)
- BICD1 (BICD cargo adaptor 1)
- NAA50 (N-alpha-acetyltransferase 50, NatE catalytic subunit)
- CELF1 (CUGBP Elav-like family member 1)
- TRIM2 (tripartite motif containing 2)
- FAM162A (family with sequence similarity 162 member A)
- HNRNPM (heterogeneous nuclear ribonucleoprotein M)

Decreased expression (100):
- NDRG1 (N-myc downstream regulated 1)
- HSP90B1 (heat shock protein 90 beta family member 1)
- GAPDH (glyceraldehyde-3-phosphate dehydrogenase)
- HSPA5 (heat shock protein family A (Hsp70) member 5)
- CCND1 (cyclin D1)
- RNF213 (ring finger protein 213)
- PKM (pyruvate kinase M1/2)
- FNDC3B (fibronectin type III domain containing 3B)
- POTEF (POTE ankyrin domain family member F)
- EGR1 (early growth response 1)
- FLNA (filamin A)
- EEF2 (eukaryotic translation elongation factor 2)
- IARS1 (isoleucyl-tRNA synthetase 1)
- ACTG1 (actin gamma 1)
- LOC112694756 (uncharaterized LOC112694756)
- RBMS3 (RNA binding motif single stranded interacting protein 3)
- PRELID2 (PRELI domain containing 2)
- P4HB (prolyl 4-hydroxylase subunit beta)
- FTH1 (ferritin heavy chain 1)
- RAD51B (RAD51 paralog B)
- RPL35A (ribosomal protein L35a)
- TPM4 (tropomyosin 4)
- RUNX1 (RUNX family transcription factor 1)
- TXNRD1 (thioredoxin reductase 1)
- APLP2 (amyloid beta precursor like protein 2)
- CD44 (CD44 molecule (IN blood group))
- SEPTIN9 (septin 9)
- PPDPF (pancreatic progenitor cell differentiation and proliferation factor)
- TMSB10 (thymosin beta 10)
- LMAN1 (lectin, mannose binding 1)
- LRBA (LPS responsive beige-like anchor protein)
- PARP4 (poly(ADP-ribose) polymerase family member 4)
- ITGB8 (integrin subunit beta 8)
- EZR (ezrin)
- GPRC5A (G protein-coupled receptor class C group 5 member A)
- ZBTB20 (zinc finger and BTB domain containing 20)
- ITPR3 (inositol 1,4,5-trisphosphate receptor type 3)
- ANXA2 (annexin A2)
- HSP90AA1 (heat shock protein 90 alpha family class A member 1)
- CREB5 (cAMP responsive element binding protein 5)
- COPA (coat protein complex I subunit alpha)
- LAMA4 (laminin subunit alpha 4)
- RPLP1 (ribosomal protein lateral stalk subunit P1)
- YBX1 (Y-box binding protein 1)
- INTS6 (integrator complex subunit 6)
- ARF4 (ARF GTPase 4)
- ATP5F1B (ATP synthase F1 subunit beta)
- FNIP1 (folliculin interacting protein 1)
- MBNL2 (muscleblind like splicing regulator 2)
- SPINT2 (serine peptidase inhibitor, Kunitz type 2)
- TNIK (TRAF2 and NCK interacting kinase)
- MACC1 (MET transcriptional regulator MACC1)
- BBS9 (Bardet-Biedl syndrome 9)
- TTC3 (tetratricopeptide repeat domain 3)
- ITGA6 (integrin subunit alpha 6)
- CANX (calnexin)
- TBC1D22A (TBC1 domain family member 22A)
- FOSB (FosB proto-oncogene, AP-1 transcription factor subunit)
- ADAM9 (ADAM metallopeptidase domain 9)
- PLEC (plectin)
- COPB2 (coat protein complex I subunit beta 2)
- CDCP1 (CUB domain containing protein 1)
- F3 (coagulation factor III, tissue factor)
- GOLGB1 (golgin B1)
- ATXN1 (ataxin 1)
- CBX3 (chromobox 3)
- HERC4 (HECT and RLD domain containing E3 ubiquitin protein ligase 4)
- SETX (senataxin)
- LINGO2 (leucine rich repeat and Ig domain containing 2)
- TIMP2 (TIMP metallopeptidase inhibitor 2)
- TEAD1 (TEA domain transcription factor 1)
- MAP4 (microtubule associated protein 4)
- MYOF (myoferlin)
- GARS1 (glycyl-tRNA synthetase 1)
- KLHL29 (kelch like family member 29)
- ECT2 (epithelial cell transforming 2)
- PTGS1 (prostaglandin-endoperoxide synthase 1)
- ENO2 (enolase 2)
- ACTN4 (actinin alpha 4)
- MYEOV (myeloma overexpressed)
- CLTC (clathrin heavy chain)
- FRYL (FRY like transcription coactivator)
- KRT19 (keratin 19)
- MORF4L2 (mortality factor 4 like 2)
- PTEN (phosphatase and tensin homolog)
- HKDC1 (hexokinase domain containing 1)
- COG6 (component of oligomeric golgi complex 6)
- SGMS1 (sphingomyelin synthase 1)
- ASAP2 (ArfGAP with SH3 domain, ankyrin repeat and PH domain 2)
- CYSTM1 (cysteine rich transmembrane module containing 1)
- ANXA1 (annexin A1)
- SPDYA (speedy/RINGO cell cycle regulator family member A)
- CMIP (c-Maf inducing protein)
- TNFRSF10D (TNF receptor superfamily member 10d)
- OFD1 (OFD1 centriole and centriolar satellite protein)
- HERPUD1 (homocysteine inducible ER protein with ubiquitin like domain 1)
- LIMCH1 (LIM and calponin homology domains 1)
- PCBP2 (poly(rC) binding protein 2)
- LDHA (lactate dehydrogenase A)
- ATN1 (atrophin 1)
